Organism: Homo sapiens
Source: Enrichr library L1000 Kinase and GPCR Perturbations
Set type: genes differentially expressed after knockdown, knockout, mutation or overexpression of the named gene
Resource: https://clue.io/

Up-regulated or higher (300):
WNT1, GIT2, PRPS1L1, TRPC4, ACSBG2, PRR5L, MEG3, TRPC7, ZNF337, IGBP1, ZNF10, SRRT, CDH8, IL5RA, RELN, IVD, AFG2B, ZDHHC11, VGLL3, EEF1A1, HUWE1, PDZRN4, ATP5F1B, ATP5MC3, TPK1,
SLC28A1, CHERP, CYTH4, PRG4, B4GALT1, ABHD4, DHX38, VCPIP1, ZCCHC4, EYA3, DHX32, COL5A3, PCDHA5, STX17, ATP5MC2, DCLK1, GCDH, POMP, HAS1, AIRE, CEP152, ALPI, TUBGCP5, C16orf95, MYO1B,
CC2D1A, WDR3, DCAF1, EIF4B, GNRH1, MYLK, HLA-DRB1, PHLPP1, PTPRN, TGFBRAP1, ETNK2, ID2B, ATXN7L1, KCNAB2, ZC3H7B, SMARCA4, TMEM258, STRN, SPECC1L, ARAF, SCGN, EXOSC5, PRSS23, KLK10, USP22,
ONECUT1, UBE3A, TIMM44, TAF5, CDS1, CITED2, APOOL, PRB3, PRUNE2, NUFIP1, PPIH, LIFR, TLL2, H2BC17, UBA7, RBBP9, TMEM151B, SLC25A42, OR1E1, CDK8, TSSK1B, HIBCH, HEXA, ALX4, TNS1,
LMBR1L, SARDH, CDH15, GSTM4, DCUN1D2, CCL25, BRF2, FOCAD, RBM34, ERC2-IT1, HTT, NOS2, FOXD2, HOXD9, GUF1, XYLT2, EBF2, SH3TC2, PKD2L1, RPL30, METTL5, SLIRP, FMO6P, NELFCD, BTRC,
LZTS1, SPN, ELMO1, H3C1, SMIM7, MAN2C1, MICAL1, SAA3P, NME7, EPS15L1, RNF8, SIM2, APBB2, PDHX, ZBTB40, SPTBN5, THUMPD1, PPIA, PHTF1, SPIN2A, PIGP, ATP6V0A2, SUPT20H, SHC3, TRIM8,
PPRC1, OAZ3, GRPEL1, INTS3, MAB21L2, DAAM1, SPON1, SPATA2, TMEM87A, NUP205, GTF3C4, CHGB, RBMX2, PHF8, SPP1, ACAP1, KCNJ5, ICMT, HOXB13, FAM182B, POU6F1, TCTN1, ZMYM1, CA6, FRMD4A,
NUP188, ALG6, FOXG1, PVT1, HELLS, TRIM3, DISC1, EP400, ZBTB1, MYL7, CCDC102B, RBL1, SMC3, ADCK2, TNP1, MBTPS1, CTC1, FAM86C1P, EMSY, MRPL46, GPER1, IFNA17, TTC1, HSD11B2, CDKL5,
SLC25A46, ENC1, STEEP1, PKDREJ, ZNF235, CCDC181, ARFRP1, NELL2, ZFR2, MAGEC1, MFNG, SLC8B1, ZNF165, NOP14, MGC4859, TCERG1, RBM12, LIG3, EFNB1, GGA1, PCDHA6, CBLB, ARHGEF10, MAGI1, DOT1L,
SETDB1, BTBD7, CUTC, KIAA0232, TNR, SAMD14, ZNF529, L2HGDH, GTPBP3, RIMS3, TDRD1, ZNF23, EXOSC8, MYCN, NUP160, LILRB5, WWP2, PDCD6, CCR8, EXOSC2, NDUFAF4, R3HDM1, SCNN1B, NELFA, MATN4,
LIMA1, UCN, KLF17P1, PPY, PRR5, GORASP1, RPS3, PAX4, SON, RBM19, MTHFSD, TUBB6, HTATIP2, SSBP1, SLC12A4, PLA2G12A, DNAJC11, PTGES3, FLT4, PPEF1, POU3F3, PNLIP, MAFG, CNOT9, TPTE,
SEC14L5, ASF1A, SEMA6D, CEBPD, RPAIN, HNRNPK, LOC100129250, TRPV6, POLR3G, PPP2R1B, AKAP8L, MCF2L, CNOT4, ERBB3, SETD6, FARS2, MTNAP1, WDCP, NOP14-AS1, PIWIL1, IBA57, TNS2, KLF12, RPL13P5, HCN4

Down-regulated or lower (300):
ABCA12, ABI3BP, ACR, ACTN3, ACVR1B, ACYP2, ADAM30, ADCY8, ADH7, AFDN, AGO4, AGTR2, AIPL1, AKR1B10, AKR1C4, ALPG, ALX3, AMH, ANAPC13, ANGPT4, ANKRD12, ANXA10, ANXA9, APC2, APOBEC3G,
AR, ARHGAP1, ARSA, ART4, ATAD3A, ATP6V0D1, ATP6V1D, ATXN8OS, AVL9, BAIAP2L2, BAK1, BAZ2A, BBS1, BLNK, BLVRA, BTN2A3P, C1orf50, CAMK2A, CCDC33, CCL2, CCNJ, CCR2, CCR5, CD5L, CD8B,
CDK16, CEND1, CEP250, CETN1, CHPF2, CIB2, CINP, CKAP4, CLCN1, CLCN5, CLDN14, CLEC2D, CLEC4M, COMT, COPB2, COPS8, COX6C, CPTP, CTNNBIP1, CTSH, DCUN1D4, DHRS12, DNAJB12, DNAJC17, DPF3,
DRD2, EHD3, EHMT2, ELAVL4, EPHA2, ERBB2, ERBIN, ERCC4, ESS2, FAABTP, FAHD2A, FAM120C, FAM3A, FBXL15, FBXO5, FBXW10B, FGD2, FLJ11292, FLJ11710, FLRT1, FMO5, FNDC8, FTCD, FUT2, GBX1,
GDPD2, GIPC2, GMNN, GP6, GPR22, GPR37L1, GRAP2, GRB10, GUCY2D, GVINP1, GYPE, H1-3, HBQ1, HCG9, HCN2, HDGFL3, HMGCL, HMX1, HOXD3, HPS4, HPS6, HR, HROB, HSD17B1, HSPB6,
HUS1, IFNA10, IGFBP3, IGH, IGHG1, INE1, INTS15, ITCH, ITGB5, ITPKB, ITPKC, JPH2, KANK1, KCNIP1, KCNQ1DN, KLHDC2, KLHL36, KRCC1, KRT32, KRT83, KRTAP5-9, L1TD1, LGALS4, LHX1, LINC00652,
LMF2, LOC100288594, LOC282997, LOC729164, LPAR4, LRP3, LRRC41, LRRN2, LYZ, LZTR1, MACROD1, MBD2, MCF2L-AS1, MGAT3, MICU1, MIER2, MIS18BP1, MLX, MOAP1, MRPS14, MS4A2, MS4A5, MTHFR, MTMR1, MTMR14,
MTMR3, MVD, MYOM2, NKX2-5, NKX3-1, NMT1, NRBP1, NRXN2, NSMCE4A, OGFR, OR7C1, OSGIN2, OXT, P3H3, PADI4, PAX1, PBX1, PCMT1, PCNA, PDE1B, PDGFB, PEX14, PGM1, PGPEP1, PI4K2A,
PIDD1, PIK3C2B, PKD1, PKN2, PLAC4, PLEKHG3, PNKP, PPFIA4, PPP2R5C, PPP4R3A, PRDM14, PREB, PRKAG1, PRR14, PSAP, PSKH1, PTCH2, RAB4B, RABEP2, RANBP3, RASAL1, RASSF7, RIC8A, RLBP1, RNF122,
RNF19A, RNF25, RNF40, RNH1, RPL39, RPL3L, RPS6, RPS6KC1, RRAGA, RSPH14, RWDD1, SCCPDH, SDF4, SEC14L4, SERPINB5, SGF29, SH3GL1, SHBG, SLC22A13, SLC22A7, SLC25A17, SLC2A6, SLC30A3, SLC3A1, SLC5A5,
SLCO1A2, SNRPB, SOX2, SPAG5, SRGAP3, SSX5, SSX7, STIM1, STUM, STXBP2, SULT1C2, SYNGR3, TACR2, TAF1B, TAPT1, TAS2R16, TCL6, TLE1, TLR6, TMCO1, TMED5, TNF, TOLLIP, TRAF3IP3, TRAT1,
TRBC2, TRMT61A, TRO, TSSC4, TXK, UBE2A, UBE2D4, UGT8, UNC45A, UPK1A, UQCC1, USP15, VAMP5, VGLL1, WFDC8, XIAP, ZCCHC14, ZFTA, ZNF136, ZNF154, ZNF205-AS1, ZNF254, ZNF701, ZNF711, ZNRD2

Set: OPN5 knockdown 96h HT29
